Harringtonine-23 mg/kg in Saline-Rat-Bone marrow-3d
Rattus norvegicus, Enrichr library DrugMatrix

Set type: genes differentially expressed in rat or human cells and tissues after a compound
Resource: https://ntp.niehs.nih.gov/drugmatrix/

Up-regulated or higher (348):
Rexo2, Abcb6, Atp5mc1, Cfl1, Mmp14, Atp5mc2, Dhrs11, Mtarc2, Stip1, Atp5po, Chd4, Snrpel1, Ubr7, Trim28, Fn3k, Phb2, Uqcrc2, Sparc, Cela1, Fads1, Slc45a4, Esd, Hnrnpf, Eif5b-ps1, Atp5pb,
Rpl6, Supt16h, Gatad1, Rps5, C1qc, Hmox1, Zfyve21, Hmga2, Col6a1, Rps15, Hmgn1, Degs1, Sf3b3, LOC682398, Tmed2, Cdc25b, G3bp2, St3gal5, Rpl29, Tubb4b, Tarbp2, Tmem14c, Dazap1, Tceal8, Rrm1,
Canx, Pdlim1, Mybl2, Septin5, LOC690109, Arf5, Rpl12, Cnppd1, Mfn2, Trak2, Prph, Tsc22d1, Rasa3, Ndufb10, Emb, Acp5, Prkar2a, Atp5mc3, Cdk11bl1, Prc1, Raly, Vcam1, Ilk, Eif5, Htra1,
Rpl23, Rb1, Trir, Ahcy, Rps19, Cd48, Npm1, Itgb1, Dusp11, Shmt2, Samd9, Creg1, Id3, Mcm5, Endod1, Tpm2, Als2cl, Lig1, Cycs, Polr2f, Tubb5, Usp7, Hdac1, Ldhal1, Fgl2,
Scarb1, Rnf10, Tpm4, Farsb, Oas1k, Gpnmb, Sdf4, RT1-Da, Ywhah, Lgals3bp, Slc48a1, Pttg1ip, Akt1, Psma1, Ube2e2, Samm50, Rnf187, Cltc, Acta2, Pnp, RGD1565157, Pla1a, Glod5, Dot1l, Ldha,
Rpl10a, Chchd3, Pdia3, Tfrc, Bsg, Gata1, Adora3, Khk, Tagln2, Rnasek, Rad23b, Dek, Atp5f1d, Pcolce, Clu, Slc3a2, RGD1561181, Cd36, Rpsa, Prdx2, Slc20a1, Irf7, Rab11b, Lbr, Atp1b3,
Atp5f1c, Kcnk6, Psmb7, Lat, Fech, LOC100910973, Npy, Pole, Emc3, C2, Rgs12, Gas2l1, Sars1, Gspt1, Srm, Dctpp1, Akt2, Oxa1l, Rps10, Hemgn, Ttyh3, Bex3, Rps17, Uqcrh, Prim1,
Fgf9, Smad5, Nlgn2, Dynll1, Serping1, Ptpn11, Pcbp1, Fam89b, Dlgap5, Tjap1, Kars1, Ssrp1, Rbm8a, C1qb, Tk1, Cxcl12, Lgalsl, Ctla2a, Psmd3, Atad2, Ran, Ppif, Selenbp1, Alox15, Irf9,
P4hb, Vwf, Rmdn3, Atp5mf, P2rx1, Ppp1cc, Csrp1, Nxt1, Mki67, Slc66a2, Nin, Mdh2, Guk1, Ube2l6, Cdc42, Rps11, Psme1, Anapc2, Ucp2, Hspa8, Cox5a, Nptxr, Fam117a, Mcm4, Slc25a3,
Xpo1, Fbxo7, Ppp1r9b, Ccdc47, Hk1, Plcg1, Eif4e2, Ifit1, Cited4, Cd74, Asns, Col4a1, Mbtps1, Wscd1, Mpst, Gypc, Rbpms2, Snw1, Apoe, Zfp36l2, Stmp1, Ncapd2, Pts, Ccdc92, Eef1g,
Myh9, Hspe1, Dnmt1, Lage3, Ccdc136, Isyna1, Micos10, Hnrnpa1, Gpx3, Snrpb, Selenop, Pcyt1a, Cavin2, Eif4a1, Tpt1, Srd5a3, RGD1563521, Usp18, Kel, Rpl32, Scoc, Dusp2, Bcas2, RBMXRT, Ssr2,
Pcna, Tuba1b, Ca2, Rbbp7, Igfbp5, Nudt21, Arhgap18, Ubqln1, Ccna2, Kcna2, Ptpa, Ctbp1, Clec4a3, Bcl2l13, Kcnn4, Tns1, Mrto4, Nedd4, Slc7a7, Src, Alad, Hipk1, Hprt1, Kifc1, Cops6,
Prdx1, Minpp1, Pck2, Unc119, Ciao2a, Nipsnap3a, Gja1, Anapc5, Rack1, Rfc3, Slc40a1, Fbxw5, Rps7-ps20, Cox7b, Tmem176a, Atp5f1a, Plcl2, Cndp1, Itm2c, Resf1, Vdac3, Prdx4, Sod1, Ndufs7, F5,
Tp53, Mif, Ybx1, Selp, Fhl1, Rpl10, Gp5, Cbln2, RGD1564906, Mdc1, Copa, Nmnat3, H2az2, Gphra, Selenof, Ctsz, Srsf5, Rasgrp2, Tln1, Dhrs1, Hmbs, Fermt3, Exosc5

Down-regulated or lower (252):
Abcb10, Acyp1, Adam15, Akap17a, Alas2, Alox5ap, Amfr, Ankrd13c, Anp32e, Anxa1, Ap1s2, Arhgap11a, Arhgap45, Arhgdib, Arhgef18, Arl5c, Arrb2, Atg12, Atp6ap2, Atp6v0b, Atp6v1a, B3GNT1, Bach1, Bcap31, Blk,
Bloc1s2, Bnip3l, Bola3, Bpgm, Bst1, Calm2, Calm3, Capg, Ccdc12, Ccdc126, Ccl6, Cd37, Cd53, Cdc42ep3, Cdc45, Cdc50a, Cdipt, Ceacam1, Cebpd, Cggbp1, Chst12, Churc1, Cib1, Cnot10, Cnot8,
Cnp, Col10a1, Col2a1, Commd8, Cotl1, Cox7a2l, Coxfa4l3, Cpne3, Cs, Ctsh, Cxxc5, Dennd4b, Dennd5a, Dgat2, Ebf1, Eef1b2, Eef2, Eif2s2, Emc6, Ethe1, Ezr, Fbxo11, Fbxo9, Fcna, Fcnb,
Flna, Fmnl1, Gbe1, Gda, Ggh, Git2, Glcci1, Glul, Gmfg, Gnb1, Gpcpd1, Gpsm3, Grk2, Gusb, Hbs1l, Hck, Hip1r, Hmgn3, Hnrnpk, Hnrnpm, Hopx, Hp, Hspa5, Ibsp, Icam2,
Il16, Ints13, Ip6k1, Itgb2, Itpa, Jchain, Kansl2, Kif15, Klf4, Kmt5a, Laptm5, Lcn2, Lgals3, Lig4, Limd2, LOC366772, LOC685548, Lrg1, Lsm14a, Lsm5, Lsp1, Lyl1, Lyz2, Macroh2a1, Map4k2,
Mast3, Mat2b, Mgat3, Mkrn1, Mmp9, Mpp1, Msl1, Msl2, Msrb1, Mta2, Myadm, Ndufa5, Ndufb8, Cbfb, Nid2, Nkg7, Osbpl9, Ostf1, Pan3, Papss1, Pgam1, Pgk1, Pglyrp1, Pik3cd, Pip4k2a,
Pitpnm1, Plac8, Plbd1, Pola2, Polr1h, Polr2g, Ppp1r18, Prg2, Prkd2, Prkd3, Prr13, Prr14, Psmb3, Psme4, Pth2r, Ptpn18, Ptpn6, Puf60, Rab24, Rab27a, Rab4b, Racgap1, Rassf5, Rere, Rgs2,
Rhog, Rnasel, Rnaset2, Rnf7, Rnpep, Rpia, Rps3a, Rps6, Rps8, Rsad2, RT1-DMb, S100a4, S100a9, Septin1, Septin9, Serp1, Sf3b2, Sike1, Sirt7, Skap2, Slc16a3, Smim14, Snx3, Son, Sqor,
Srgn, Srsf11, Stap1, Stat2, Stat3, Stk10, Stk38, Stmn1, Stt3b, Sub1, Syk, Synj1, Syvn1, Taldo1, Tcp11l2, Tm9sf2, Tmcc2, Tmem134, Tmem256, Tmem263, Tmem50a, Tnfsf13, Top1, Tor1aip1, Tram1,
Triobp, Tsc22d4, Tsen34, Ttn, Txn1, Txnip, Tyrobp, Uba2, Ube2b, Ube2r2, Ubl3, Unc93b1, Urod, Use1, Usp3, Utp3, Vdac2, Vim, Vps36, Vsir, Wdr1, Wdr45, Xpo7, Ypel3, Ypel4,
Zfand6, Zfx
